EMF-bca1-16
Homo sapiens, Enrichr library LINCS L1000 Chem Pert Consensus Sigs

Set type: genes differentially expressed after treatment with a drug or compound
Resource: https://maayanlab.cloud/sigcom-lincs/#/Download

Up-regulated or higher (240):
STK38L, CSRP1, EIF1, SFN, MED13, SLC38A2, NPC1, NKX3-1, SLC2A1, GADD45A, ZCCHC8, IFRD1, STAM, TDO2, BSDC1, NXF1, HSPD1, DNAJB4, PELI1, DNAJA1, UBE2B, GADD45B, DNAJB1, KLF6, HBEGF,
SCRG1, KDM5A, KCTD9, FXR1, EEIG1, TXNDC9, HSPA8, PSEN1, ISG20, ELL2, MT1M, SLC7A1, CLTC, DNAJB2, CYP1B1, HSPB8, SETD5, WBP2, MAPKAPK5, G6PD, GAREM1, CEBPG, DENND1B, ZNF222, ECPAS,
JUNB, PSMB7, TNFAIP6, NAMPT, YTHDC1, SLC3A2, PSAT1, AP1G1, FOXD1, KCMF1, HMOX1, NRBF2, KDM5D, JOSD1, CYB5R1, HSPA4L, MKNK2, HSPA6, SLC7A11, RSRC2, HSPA13, SERINC1, STATH, ZNF473, CEBPB,
UFM1, OSER1, KIF14, PPP1R15A, IER2, TM9SF3, TXNRD1, EIF5, ATF3, TMEM87A, HERPUD1, ASS1, UGDH, TUBB2A, S100P, ZNF140, NMRK1, CD55, SARAF, GCLM, ARMCX3, MAP1LC3B, TALDO1, CNOT4, SLC7A5,
DYNC1LI1, HBP1, CXCL8, SRPRA, DDIT3, TUFT1, MAFB, EMC3, ZBTB43, PPFIA1, ASNS, NR4A2, SECISBP2L, CRK, MCL1, ME1, DNAJC7, CDKN1A, ZNF394, RAB9A, PTPRZ1, SP2, KCTD5, ATF4, TXNL4B,
ATP2B1, ARC, SPAG9, COQ10B, FEM1C, VEGFA, SPTLC2, GOT1, HSPA2, CBS, BAG3, ARHGEF2, TGFBI, DNAJC2, IER5, GTPBP2, NFE2L1, BTG3, TBC1D15, SLC1A5, PIR, ABHD3, TRIB3, BTG1, ABHD4,
PDZD8, ELF4, SERTAD2, ZNF165, DUSP5, FTH1, TLK2, EIF2AK3, XPOT, CHORDC1, HTATIP2, JUN, CTH, TOB2, RNMT, FICD, SUCO, MMP1, RPS4Y1, BIN1, EIF2S2, XBP1, MXD1, GAB2, DDIT4,
HSPA1A, HSPH1, HSPA5, HSP90AB1, SERPINH1, JMJD6, DNAJB9, SMOX, NFE2L2, GDF15, AKR1C2, INHBE, MTHFD2, KEAP1, MICAL2, CHIC2, HSPA9, FAM53C, BRD2, CCDC59, SERPINA3, RRAGC, CA2, LTF, SLC30A1,
ARAP2, CACYBP, PCK2, ITCH, GABPB1, HSP90B1, GPM6B, JUND, STC2, DNTTIP2, UBB, TENT5A, AVPI1, ZFP36, MAFG, LARP6, FOSL1, MAFF, HSP90AA1, NEU1, CBR3, BRD4, TMEM41B, ATG13, GABARAPL1,
SAT1, P4HA2, RLF, CEMIP, NFIL3, SEC24B, UFD1, ANKRD12, CHAC1, HBD, TSPYL2, AKR1C1, SQSTM1, ADM, PMAIP1

Down-regulated or lower (247):
TM4SF1, DACH1, OLFM4, PODXL, NHERF1, TMEM106C, EREG, FAM216A, POLR2L, CEACAM6, CRIP1, TYRP1, TSEN2, MET, TRMT61B, CHRDL1, LGALS3BP, ZBED2, TOX, TSPAN12, IGFBP4, LRRC17, ITGA4, TSPAN4, HLF,
NR2F1, ACADM, SRPX, ARHGDIB, DHRS2, IGSF3, NLRP2, RFC3, NDUFA3, BDH2, FHL1, PMEL, GJA1, ITGB1BP1, PCNA, ESR1, KCNK3, LAMB1, PTGIS, STON1, CXADR, MARCKSL1, GTF2H5, REG3A, GBP1,
WDR3, FABP4, MREG, CDK1, FGB, SUCLG2, HPGD, KLHL23, RARRES1, IFITM2, MLPH, EPB41L4B, MXRA7, APOH, TIA1, SMARCA1, PDGFD, NTS, IGFBP3, C2CD5, MAGEA3, VIM, RBP1, ALDH1A1, PRSS23,
ASRGL1, CAD, RIN2, ADH1B, KRT7, MAGEA6, SCNN1A, FABP5, BST2, MYB, LDOC1, LGR4, TOX3, CYB5A, LOXL1, MCM3, ELK3, BEX1, FSTL1, ADGRL2, MUC16, LIMA1, CNN3, FUCA1, MGP,
BMI1, PDHB, CAV1, GNG11, NDN, APOLD1, SPARC, MRTFB, LAMA5, DLGAP5, RARRES2, CTSC, DEPTOR, SOBP, COL4A3, CCND1, CRIP2, PLS1, GPD1L, RGS5, HLTF, IFIT1, CTSH, RPIA, EXOSC7,
CALD1, ADIRF, COLEC12, SFRP1, TP53I3, THYN1, ALB, RGS13, TNS3, TPD52, MEIS1, DNAAF2, DGLUCY, B4GAT1, FKBP1B, PALLD, UBE2G2, GOLGA8A, SALL2, LRIG1, ZNF185, PLCB4, GUCY1A1, TMEM14A, RRM2,
INA, ARL6IP5, FAM3C, RAB38, F2R, CP, HES1, WWTR1, DCPH1, RHOBTB1, TMPRSS3, FTO, LAMB2, AKR7A2, PCP4, SOX11, KRT8, ACP6, ADARB1, LTA4H, TACSTD2, MYH10, MMD, ALDH1A3, MEIS2,
MAD2L1, POLE2, PLAT, PEG10, SERPINB9, PRKAR2B, PBX1, GSTA4, CDC25B, ALDH3A2, HLA-DMB, MYO5C, CD200, TFPI2, CCNA2, NIPSNAP1, C7, IRS1, CHGB, TFF1, IQGAP2, TUBA1A, PALMD, ACSF2, CRYBG1,
NFIB, RPS6KA1, GSTM3, AGR2, ZDHHC11, CAMK2N1, LUM, NUDT11, TOP2A, UPK1B, CFI, ADD3, CEACAM1, FBLN1, COL1A2, TPM2, SRSF1, MXRA5, DCT, BCHE, DPYSL2, CILP, AKAP1, GPX3, ASPH,
MYOF, ADAMTS1, PNMA8A, PDLIM3, ID4, GPX1, FNBP1L, AKAP12, CKLF, SGCE, CXCL11, GINS1, PLAAT4, SCG2, ADA, PNMA2, FUBP1, RRS1, POLG2, ARHGAP29, SORL1, HOPX
